# EIF2AK1 knockdown 96h PC3

Organism: Homo sapiens
Source: Enrichr library L1000 Kinase and GPCR Perturbations
Set type: genes differentially expressed after knockdown, knockout, mutation or overexpression of the named gene
Resource: https://clue.io/

Up-regulated or higher (300):
SYT12, ZFYVE9, RMC1, CAMK1G, IFT88, C10orf95, PAPPA2, ARHGEF38, CTC1, KCNJ14, HNF1B, HCG9, MATN1, MGAT5, E2F4, CAPN10, ACTG1, SLC9A5, PRR34, KSR1, PPY2P, C2orf42, RPL24, KERA, LOC100288594,
TTC21B, ATXN8OS, PROZ, BRD4, RPS2, NR6A1, TNNI3K, SLC6A9, MMP16, MED25, ZNF221, LOC100287483, CLEC4M, GTPBP1, SIK3, HBBP1, FGF18, GCK, STAB2, CA7, VN1R1, KALRN, SFMBT1, KCNJ5, BTBD7,
B3GALT5, LINC02249, IFNA2, FBXL18, CHRNA10, CFAP74, ADAMTS20, LHX3, ZNF154, BMP5, MASP2, KCNG1, EMX1, WASHC5, ATP6V0A2, SLC25A30, ELOA2, ZNF235, DNAI1, PDE1B, RLBP1, CAMKV, PCDH11X, TNFRSF13B, SIGLEC6,
CLUL1, KCNK7, CRYBG2, ADM2, KIR2DS3, GNAT3, HECW1, GSTA3, DNAH6, OR7E24, VWA7, MUC3A, TAS2R7, CTDSP1, HTR1D, DLGAP4, OR2H1, HCN4, MTOR, KAZN, ACE, RPL18, CCDC9, RPL29, CEP250,
GML, SPMAP2, TUBA1B, ADAMTSL4, MASP1, LPAL2, F2RL3, RRP1, FTCD, HHLA1, INE1, SLC6A5, FZD9, TNK2, KIAA0509, PAX7, SNX13, GPX5, CROCC, SRPK2, LRIT1, MYH15, GPR35, RCVRN, TREH,
GUCY2F, KDM8, IMPG1, AVPR1A, SLC38A7, CSNK1E, OR2J3, LCOR, DKFZP434A062, CCDC134, OR11A1, FGF21, ZSCAN5A, NCOR2, NDST2, KCNJ9, ZSWIM8, PLEKHG3, PPBPP2, SZT2, RBM12B-AS1, LMAN1L, TRHR, NBR2, GNAT2,
MAP2K7, SLC24A2, CATSPERG, ACR, KRT35, WNT11, LOC441601, AZGP1P1, ZNF385D, MUS81, PSG3, GBX1, RBMXL2, DNAH2, DBF4B, RPS16, ERN1, LOC389906, INHBC, KLHL35, SSTR3, ZSCAN32, SOX5, CSH2, TGFB3,
LY6G6E, WIZ, BRME1, SPTBN5, RPS5, SLC6A7, CEP164, SEMA6D, OR7C2, RPS14, MAEA, KRTAP1-3, WASF2, CEACAM3, MPPED1, KHSRP, SPAG11A, GPR12, AFF3, OR2F1, GIPR, CABP5, LOC100131532, ADAM29, AIRE,
ST8SIA5, TAF7L, AP5Z1, RRAGC, CLDN6, EIF2S2, MOGAT2, MYCNOS, NKIRAS2, GABRR2, CRYBB1, RPL3, TPT1, TRPV5, KCNH1, GRM3, OCLM, MIP, OR6A2, GDF11, CRX, TRIM13, GOLGA6A, CXXC1, SLC25A21,
SEMA7A, TJAP1, ACSM5, HPS1, PCDH11Y, ADAM30, RPL5, HTR4, IFNA10, COL9A1, GSK3A, DPY19L1, GALR1, POFUT2, HCFC1, HKDC1, LOC92249, PVT1, DENND6B, INTS1, BTN2A3P, LINC00574, GAPDH, CAPN15, KCNA2,
SNX6, SLC22A14, ZIM2, SP2, ADAMTS3, USP2, LAMC3, PCDHA9, CSHL1, IGHG1, RPN1, AKIRIN2-AS1, RAX, LOC100505870, ARFGEF2, WSCD2, KIF25-AS1, ETV3, SRD5A2, CACNA1E, BAIAP2, SMARCD1, ZNF274, PRDM11, DCHS2,
OR3A3, OR12D2, ADAMTS12, SEC14L3, CHRM4, CD40LG, HNF4A, MAPK7, NOS2, TBX4, TFDP3, INSRR, EPM2A, OR3A1, MICALL1, CDC42BPA, ST3GAL2, RNF4, CNTN2, MYO9B, ZFTRAF1, DLEC1, UBR4, SLCO1A2, CHRNE

Down-regulated or lower (300):
AAGAB ABCB9 ACSM1 ADAM18 ADAM20 ADAM3A ADCYAP1 ADRA2B AGFG2 AKAP6 ANKRD36BP2 ANKS1B AP4E1 APC ARMCX4 ASB4 ASB7 ASIC2 ATXN3 ATXN7L1 BAG5 BMP8A BNIP1 BPNT1 BTC
CABP2 CACNA1S CADM4 CATR1 CBLL1 CCDC144A CCKAR CCL11 CDC25C CDH9 CDK5RAP2 CDKL3 CDKL5 CDKN2D CDY1 CHAT CHRNB4 CIDEA CMA1 CMKLR1 CNDP2 CNGB1 CNGB3 COX10 COX6C
CPLX2 CPNE3 CRY2 CRYGC CYTH3 DDX28 DGCR5 DGKE DMC1 DNAJC4 DOT1L DRD3 DUS2 DYRK2 E2F8 EEF1B2 EFCAB11 ELOVL5 EPHA5 ETAA1 EXOC1 EXOC6B EXOSC1 F2RL2 FAM13C
FAM186A FAM224A FASTKD2 FBXO4 FBXW10B FCGR1A FLJ20712 FLT3LG FOXP3 GABRG3 GALK2 GALR2 GCDH GCM2 GFRA2 GIT2 GLRA3 GLRB GNRHR GP5 GP6 GPATCH1 GPR68 GPR85 GRAP
GRM5 GRM7 H1-1 H2BC11 H2BC15 H3-4 H4C6 HAUS5 HCRTR1 HDAC6 HIF1AN HMGB1 HNRNPUL2 HOXB8 HROB HS6ST1 HTATSF1 ID2B IGHV5-78 INTS12 IQCH ITGB1 KCNH6 KCNJ13 KIAA0319
KIAA0408 KIF24 KIF25 KLHL1 KLHL26 KRTAP9-9 LARP4B LATS1 LFNG LINS1 LMTK2 LOC100127886 LOC100130331 LOC100131298 LOC100505960 LOC1720 LOC51145 LOC57399 MAGEC3 MAPKAPK5-AS1 MDM2 MED6 MIA2 MINDY2 MKRN7P
MLNR MMP20 MORC1 MSH6 MTNR1A MTSS2 MYEF2 MYO7B NAG18 NDUFA2 NDUFAF5 NEU2 NEUROG2 NGB NIN NMT2 NOL10 NPY2R NSDHL NTN3 OCRL OR1D2 OR2B6 OR2J2 OR3A2
OR7C1 PAPOLG PARP2 PAX4 PCDHB8 PDE12 PDE6C PDX1 PEX11B PGRMC1 PIGC PIK3R5 PIN1P1 PKD2L2 PKNOX1 PLA2R1 PLAA PLPPR2 PMCHL1 PPARA PPIAL4A PPP1R37 PPP6R2 PRDM16 PRDM9
PRKAA1 PRKN PRPS1L1 PRR14L PRX PTTG2 QPCTL RACK1 RAD51B RARS2 RASSF8 RBM34 RBM48 RCE1 RHO RNASEL RNF113A RNF114 RORB RPL8 RPS20 RPS3A RXRB SCN5A SEC14L4
SERGEF SGCD SIPA1L3 SIRT4 SKP1 SLC12A4 SLC19A4P SLC4A7 SLC5A4 SMARCA2 SMPD1 SNIP1 SNX29P2 SOX1 SOX30 SPACA1 SPIN2A SPTLC3 ST7L STAMBPL1 STAT5B SUCLG2 SYCE1L TAFAZZIN TAS2R13
TAS2R9 TBKBP1 TBX1 TEF TFIP11 THAP9 TIGD6 TLX2 TM9SF3 TMEM242 TNP2 TOP3A TRBV10-2 TRIM3 TRMT44 TRPC3 TSPAN2 TTC13 TTC38 TUBGCP5 UCP1 UCP3 USH2A VAMP5 VPS13A
VPS53 XIAP YME1L1 ZBTB33 ZBTB48 ZBTB7C ZCCHC4 ZIC4 ZKSCAN4 ZMYM6 ZNF214 ZNF225 ZNF234 ZNF250 ZNF355P ZNF440 ZNF442 ZNF460 ZNF484 ZNF549 ZNF639 ZNF79 ZNF80 ZPR1P1 ZSWIM1
